Organism: Homo sapiens
Source: Enrichr library LINCS L1000 Chem Pert Consensus Sigs
Set type: genes differentially expressed after treatment with a drug or compound
Resource: https://maayanlab.cloud/sigcom-lincs/#/Download

Up-regulated or higher (242):
DHCR7, HMGB3, SMAD1, SLBP, GSR, SYT17, EHBP1L1, CALD1, CXADR, TGFB1I1, LCN2, KLK10, PCP4, CYCS, AKAP12, PPP1R13B, ZBTB38, ISL1, RBBP8, MLPH, COL3A1, CUX1, CASP2, KDELR3, FLNA,
SCN3A, PENK, PYGB, MYO5C, YIF1A, SHC1, MUC4, AMMECR1, SLC14A1, MACF1, RAMP1, GREB1, AGAP1, TMOD1, CHODL, PUF60, SLC15A2, KIF5C, MPRIP, DNTT, NRGN, GNB2, MSLN, MRPL12, SVIL,
IFRD1, S100A2, PPP1R14B, BTG3, TIMM9, UCHL5, SCEL, PNMA2, CXCL12, TENM1, FAM3C, TYRP1, EMX2, ATP11B, SERPINB2, SCGB2A1, ZIC1, CEMIP, MRPS16, MYH10, E2F2, SCG2, PRMT1, TASOR2, ODC1,
UBE3C, PPL, ALOX15B, COL6A2, TRAP1, PI3, UGDH, CFB, SATB2, CCDC86, RAD23B, MAGED1, KRT6A, GTPBP8, CHMP4A, UBA2, CITED1, GAB2, CLEC11A, KRT14, KHDRBS3, STEAP1, BOP1, KIF20A, STK39,
S100A7, KLK11, KRT5, GFOD1, ARF3, ECM1, COL1A2, ZYX, EIF2S3, RPH3AL, LUM, FAP, MAP3K11, NFKB2, CSTA, MICALL1, BSCL2, LAMB1, BSG, SCG5, TRIP6, DSP, LRRC15, CPE, PHKA1,
AKR1B1, KCNJ15, NCAM1, ACSL1, CLGN, ESR1, TTC3, PRUNE2, BEX1, GALNT14, LAMC1, LTBP3, SMC1A, ZNF146, BCHE, MRPS30, EPN2, GNAS, ACTN1, DSC3, PDGFRL, NKX3-1, CYC1, NT5E, PRAME,
ALDH3A2, ADGRE1, MAD1L1, CCDC47, RFC2, SSR3, EIF5A, F3, VCL, ALG8, AP1S1, PLAG1, SLC26A2, S100A12, PCOLCE, SLC27A3, PDIA5, IFRD2, DLST, NPY, FASN, TNFAIP3, UBE2S, EYA2, CDH2,
PCCB, PLAT, PHLDA2, FXYD3, SREBF1, NEFM, SPRR1B, GRIA2, SPARC, RGS4, KRT13, TXNDC9, S100A9, NXN, PYCR1, LONP1, TENM4, CBS, SNAP25, SYNCRIP, SPINK2, PCSK1, AKAP11, SPON1, NFKBIA,
KDELR2, TSPAN4, CCNB1, ARG1, ZNF512B, CDC20, MUC16, ZNF652, HACD1, UQCRC1, CIAO3, OGFOD3, SLPI, UBE2M, EHF, PFN2, NAMPT, TBC1D16, SPEN, ANXA6, SLC75A1, CAMK2B, FPGS, LRRC17, POLR2I,
BNC2, FAM216A, COL4A6, PSMG1, CREB3L1, WT1, SSR1, TP63, KBTBD11, POLG2, PTP4A3, HPGD, WASF1, GTF2E2, DLD, UTP14A, NPAS3

Down-regulated or lower (247):
ABCA8, ACAA2, ADGRG2, ADH1B, ADIRF, ADO, AGR2, ALDH2, ALDOC, AMIGO2, ANOS1, ANXA13, ANXA4, APBB2, APOD, AQP1, ARNT2, ATP10D, ATP2A3, BANK1, BDH2, BLNK, BMP4, BPGM, BST2,
C1R, C7, CA2, CALCRL, CAMK2N1, CCL8, CCNG2, CCR1, CCR2, CCR5, CD36, CD3E, CD40, CD93, CFD, CFH, CHMP6, CLEC2B, CLU, COL14A1, COL9A3, CRISP3, CRYAB, CSF2RB, CST1,
CTSA, CXCL11, CXCL14, CXCL9, CXCR6, CYP1B1, CYP26B1, CYP2J2, DAB2, DCLK1, DGKA, DHRS7, DKK1, DKK3, DMD, DNMBP, DRAM1, EDN1, EEIG1, EFEMP1, EGR2, EIF1AY, EMP3, ENPP1, EPCAM,
EPS8, EZR, FAR2, FBP1, FBXO2, FCGBP, FGF13, FIG4, FLT1, FOXF1, FRZB, FUT8, FXYD2, GABARAPL1, GALC, GALNT6, GATA6, GATM, GBP2, GHR, GIMAP4, GIMAP6, GLCE, GLO1, GNLY,
GOLGA8H, GPNMB, GPX2, GSTA1, GSTM3, GSTT1, HBB, HBP1, HNMT, HSPB8, ID2, IFI27, IFI44L, IGFBP4, IKBKE, IKZF1, IL17RB, INHBB, INSIG2, IRF8, ITGAE, ITPR1, ITPRID2, JAM3, JCHAIN,
KDM5D, KLF6, KLRB1, KMO, LAMP5, LAP3, LCK, LDHA, LGALS4, LHFPL2, LITAF, LPAR2, LPAR6, LTB, LYZ, MAF, MAN1C1, MAOB, MBTPS1, MCAM, MDFIC, MGLL, MGP, MMP12, MMP7,
MRPS2, MT1E, MT1F, MT1G, MT1H, MT1HL1, MT1X, MT2A, MX1, MYLK, MYO6, NEDD9, NFATC3, NQO2, NR2F1, NTRK2, NUPR1, ODAM, OLFM1, OPHN1, P2RX5, P3H2, PALMD, PAPSS2, PECR,
PEX11A, PHACTR2, PHC1, PHLDA1, PID1, PIK3C2B, PIR, PLAAT3, PLCB3, PLEKHM1, PLIN2, PLPP1, PLVAP, PPOX, PPP1R3C, PRKACB, PROCR, PSMD11, PTPRC, PTPRN2, PVALB, RAB11FIP1, RAB29, RAB9A, RAPGEF2,
RARRES2, RASSF2, RCBTB2, RGCC, RNASE1, RPS27L, RSAD2, RUNX3, S100A10, SDCBP, SELENBP1, SFXN3, SLAMF7, SLC16A1, SLC3A1, SMAD3, SOX9, SPINT2, SPP1, SQSTM1, ST6GAL1, STAB1, STOM, SYNM, TARP,
TBX3, TFPI, TM4SF1, TMBIM1, TMBIM6, TMEM176B, TMEM97, TMT1A, TNFSF10, TOX3, TPSB2, TRAPPC6A, TSC22D2, TSPAN13, TSPAN8, TXN, USH1C, VAMP8, WBP1L, WWP1, ZNF232, ZNF586

Set: Nandrolone
